Set: CPC010 PC3 6H-BRD-K99582188-10.0
Species: Homo sapiens
Database: Enrichr library LINCS L1000 Chem Pert
Set type: genes differentially expressed after treatment with a drug or compound
Resource: https://clue.io/

Up-regulated or higher (26):
AAGAB, ACAN, APOA1, ARMC1, ASAP2, AVEN, CAPN10, CASKIN2, CCKAR, CD40, CD81, CEP72, CRB1, CRBN, DCAF11, DRD1, GABRA6, GOLGA1, HNF4A, PLEKHA6, PRCP, PTK2B, SLC5A6, SMNDC1, TGM3,
UBE2C

Down-regulated or lower (29):
- NPRL2 (NPR2 like, GATOR1 complex subunit)
- ACAA1 (acetyl-CoA acyltransferase 1)
- DIRAS3 (DIRAS family GTPase 3)
- KRAS (KRas proto-oncogene, GTPase)
- CD4 (CD4 molecule)
- AHNAK (AHNAK nucleoprotein)
- ATP2B2 (ATPase plasma membrane Ca2+ transporting 2)
- CALM1 (calmodulin 1)
- METRN (meteorin, glial cell differentiation regulator)
- CREBZF (CREB/ATF bZIP transcription factor)
- BHLHE40 (basic helix-loop-helix family member e40)
- PHGDH (phosphoglycerate dehydrogenase)
- YWHAQ (tyrosine 3-monooxygenase/tryptophan 5-monooxygenase activation protein theta)
- CPM (carboxypeptidase M)
- LYRM1 (LYR motif containing 1)
- CCND3 (cyclin D3)
- MAPKAPK2 (MAPK activated protein kinase 2)
- HNRNPH3 (heterogeneous nuclear ribonucleoprotein H3)
- EGFR (epidermal growth factor receptor)
- NGRN (neugrin, neurite outgrowth associated)
- DNAJB12 (DnaJ heat shock protein family (Hsp40) member B12)
- ABCB6 (ATP binding cassette subfamily B member 6 (LAN blood group))
- CYBB (cytochrome b-245 beta chain)
- ZNF83 (zinc finger protein 83)
- CASP3 (caspase 3)
- STAT3 (signal transducer and activator of transcription 3)
- AMACR (alpha-methylacyl-CoA racemase)
- COL4A3 (collagen type IV alpha 3 chain)
- H2AC8 (H2A clustered histone 8)
